# Rutin (trihydrate)_HCT15

Organism: Homo sapiens
Source: Harmonizome dataset Tahoe Therapeutics Tahoe 100M Perturbation Atlas
Set type: drug perturbation
Association: gene-drug perturbation associations by differential expression of gene following drug perturbation
Measurement: gene expression by RNA-seq

Rutin (trihydrate) perturbation in HCT15 cell line (Tahoe Therapeutics)

Increased expression (100):
- ERRFI1 (ERBB receptor feedback inhibitor 1)
- MYH9 (myosin heavy chain 9)
- NDRG1 (N-myc downstream regulated 1)
- P4HB (prolyl 4-hydroxylase subunit beta)
- GBE1 (1,4-alpha-glucan branching enzyme 1)
- DDIT4 (DNA damage inducible transcript 4)
- ERO1A (endoplasmic reticulum oxidoreductase 1 alpha)
- YEATS2 (YEATS domain containing 2)
- PRELID2 (PRELI domain containing 2)
- FHIP1A (FHF complex subunit HOOK interacting protein 1A)
- TMF1 (TATA element modulatory factor 1)
- NUP58 (nucleoporin 58)
- GOLGA4 (golgin A4)
- TBC1D22A (TBC1 domain family member 22A)
- HNRNPA1 (heterogeneous nuclear ribonucleoprotein A1)
- ZNF292 (zinc finger protein 292)
- PPP1R15A (protein phosphatase 1 regulatory subunit 15A)
- HELZ (helicase with zinc finger)
- UACA (uveal autoantigen with coiled-coil domains and ankyrin repeats)
- DSPP (dentin sialophosphoprotein)
- SEC31A (SEC31 homolog A, COPII component)
- KRT18 (keratin 18)
- HSPA5 (heat shock protein family A (Hsp70) member 5)
- PLEC (plectin)
- ARL5B (ARF like GTPase 5B)
- KDM7A (lysine demethylase 7A)
- FNIP1 (folliculin interacting protein 1)
- PLOD2 (procollagen-lysine,2-oxoglutarate 5-dioxygenase 2)
- ESYT2 (extended synaptotagmin 2)
- VEGFA (vascular endothelial growth factor A)
- BNIP3L (BCL2 interacting protein 3 like)
- PFKFB4 (6-phosphofructo-2-kinase/fructose-2,6-biphosphatase 4)
- UBA6 (ubiquitin like modifier activating enzyme 6)
- FAM117B (family with sequence similarity 117 member B)
- HERC3 (HECT and RLD domain containing E3 ubiquitin protein ligase 3)
- FOXO3 (forkhead box O3)
- SUCO (SUN domain containing ossification factor)
- PFKP (phosphofructokinase, platelet)
- GOLGA3 (golgin A3)
- MAP2K1 (mitogen-activated protein kinase kinase 1)
- SLC2A1 (solute carrier family 2 member 1)
- RAD51B (RAD51 paralog B)
- GOLGA2 (golgin A2)
- SLC2A3 (solute carrier family 2 member 3)
- INSIG2 (insulin induced gene 2)
- KMT2C (lysine methyltransferase 2C)
- HOOK2 (hook microtubule tethering protein 2)
- TMEM39A (transmembrane protein 39A)
- RLF (RLF zinc finger)
- SHB (SH2 domain containing adaptor protein B)
- SND1 (staphylococcal nuclease and tudor domain containing 1)
- ANKRD11 (ankyrin repeat domain 11)
- SEC61A1 (SEC61 translocon subunit alpha 1)
- GOLGB1 (golgin B1)
- ARRDC3 (arrestin domain containing 3)
- OGA (O-GlcNAcase)
- EGLN1 (egl-9 family hypoxia inducible factor 1)
- RBPJ (recombination signal binding protein for immunoglobulin kappa J region)
- PDK3 (pyruvate dehydrogenase kinase 3)
- AVL9 (AVL9 cell migration associated)
- WDR26 (WD repeat domain 26)
- RPL3 (ribosomal protein L3)
- BHLHE40 (basic helix-loop-helix family member e40)
- TNFRSF10B (TNF receptor superfamily member 10b)
- HDLBP (high density lipoprotein binding protein)
- MIMS1 (mitochondrial inner membrane structural 1)
- CORO1C (coronin 1C)
- SMG1 (SMG1 nonsense mediated mRNA decay associated PI3K related kinase)
- ARGLU1 (arginine and glutamate rich 1)
- BTAF1 (B-TFIID TATA-box binding protein associated factor 1)
- PRKRIP1 (PRKR interacting protein 1)
- NUMA1 (nuclear mitotic apparatus protein 1)
- EIF4B (eukaryotic translation initiation factor 4B)
- SBF2 (SET binding factor 2)
- EEF1A1 (eukaryotic translation elongation factor 1 alpha 1)
- SPAG9 (sperm associated antigen 9)
- TMTC2 (transmembrane O-mannosyltransferase targeting cadherins 2)
- RAD23B (RAD23 nucleotide excision repair protein B)
- LASP1 (LIM and SH3 protein 1)
- HNRNPU (heterogeneous nuclear ribonucleoprotein U)
- MYO1B (myosin IB)
- SFXN1 (sideroflexin 1)
- PFKFB3 (6-phosphofructo-2-kinase/fructose-2,6-biphosphatase 3)
- NBAS (NBAS subunit of NRZ tethering complex)
- COPB1 (coat protein complex I subunit beta 1)
- DAND5 (DAN domain BMP antagonist family member 5)
- SRP54 (signal recognition particle 54)
- RUNX1 (RUNX family transcription factor 1)
- CRKL (CRK like proto-oncogene, adaptor protein)
- SEC24A (SEC24 homolog A, COPII component)
- CLTC (clathrin heavy chain)
- COG6 (component of oligomeric golgi complex 6)
- SEC24D (SEC24 homolog D, COPII component)
- RNMT (RNA guanine-7 methyltransferase)
- TM9SF2 (transmembrane 9 superfamily member 2)
- ARF4 (ARF GTPase 4)
- LRRC59 (leucine rich repeat containing 59)
- COPG1 (coat protein complex I subunit gamma 1)
- MON2 (MON2 regulator of endosome-to-Golgi trafficking)
- PLEKHA2 (pleckstrin homology domain containing A2)

Decreased expression (100):
- GAPDH (glyceraldehyde-3-phosphate dehydrogenase)
- PTMA (prothymosin alpha)
- AHNAK (AHNAK nucleoprotein)
- TPT1 (tumor protein, translationally-controlled 1)
- HSP90AA1 (heat shock protein 90 alpha family class A member 1)
- TMSB10 (thymosin beta 10)
- RPS6 (ribosomal protein S6)
- RPS8 (ribosomal protein S8)
- RPL35A (ribosomal protein L35a)
- RPS27A (ribosomal protein S27a)
- HSP90B1 (heat shock protein 90 beta family member 1)
- ENO1 (enolase 1)
- UBC (ubiquitin C)
- PKM (pyruvate kinase M1/2)
- FTL (ferritin light chain)
- POTEF (POTE ankyrin domain family member F)
- RPLP1 (ribosomal protein lateral stalk subunit P1)
- RPLP2 (ribosomal protein lateral stalk subunit P2)
- RPL23 (ribosomal protein L23)
- S100A10 (S100 calcium binding protein A10)
- RPL34 (ribosomal protein L34)
- RPS3 (ribosomal protein S3)
- ACTG1 (actin gamma 1)
- RPS13 (ribosomal protein S13)
- RPL31 (ribosomal protein L31)
- RPS24 (ribosomal protein S24)
- MT2A (metallothionein 2A)
- RPL8 (ribosomal protein L8)
- RPL26 (ribosomal protein L26)
- RPS15 (ribosomal protein S15)
- S100A9 (S100 calcium binding protein A9)
- TPM4 (tropomyosin 4)
- RPL37A (ribosomal protein L37a)
- RPLP0 (ribosomal protein lateral stalk subunit P0)
- RPS19 (ribosomal protein S19)
- RPL7A (ribosomal protein L7a)
- EGR1 (early growth response 1)
- RPS29 (ribosomal protein S29)
- FUS (FUS DNA/RNA binding protein)
- ARL6IP1 (ARL6 interacting reticulophagy regulator 1)
- FAT1 (FAT atypical cadherin 1)
- RPS25 (ribosomal protein S25)
- RPS12 (ribosomal protein S12)
- RACK1 (receptor for activated C kinase 1)
- EPCAM (epithelial cell adhesion molecule)
- IMMP2L (inner mitochondrial membrane peptidase subunit 2)
- RPL32 (ribosomal protein L32)
- RPL38 (ribosomal protein L38)
- RPL5 (ribosomal protein L5)
- RPL12 (ribosomal protein L12)
- RPL11 (ribosomal protein L11)
- SCD (stearoyl-CoA desaturase)
- HLA-B (major histocompatibility complex, class I, B)
- PDIA3 (protein disulfide isomerase family A member 3)
- RPS21 (ribosomal protein S21)
- INTS6 (integrator complex subunit 6)
- HSPD1 (heat shock protein family D (Hsp60) member 1)
- CALM1 (calmodulin 1)
- RPL15 (ribosomal protein L15)
- RPL37 (ribosomal protein L37)
- HNRNPH1 (heterogeneous nuclear ribonucleoprotein H1)
- NUCKS1 (nuclear casein kinase and cyclin dependent kinase substrate 1)
- RPL9 (ribosomal protein L9)
- BPTF (bromodomain PHD finger transcription factor)
- FAF1 (Fas associated factor 1)
- RPS5 (ribosomal protein S5)
- RBM25 (RNA binding motif protein 25)
- ASH1L (ASH1 like histone lysine methyltransferase)
- RPL28 (ribosomal protein L28)
- RPL36 (ribosomal protein L36)
- CCNI (cyclin I)
- RPS23 (ribosomal protein S23)
- RPS10 (ribosomal protein S10)
- TPI1 (triosephosphate isomerase 1)
- EIF4G3 (eukaryotic translation initiation factor 4 gamma 3)
- PERP (p53 apoptosis effector related to PMP22)
- VCL (vinculin)
- RPS14 (ribosomal protein S14)
- KTN1 (kinectin 1)
- RPL18 (ribosomal protein L18)
- EIF4A1 (eukaryotic translation initiation factor 4A1)
- HLA-A (major histocompatibility complex, class I, A)
- NAP1L1 (nucleosome assembly protein 1 like 1)
- RPS16 (ribosomal protein S16)
- LDHB (lactate dehydrogenase B)
- KPNB1 (karyopherin subunit beta 1)
- EIF5B (eukaryotic translation initiation factor 5B)
- RPS11 (ribosomal protein S11)
- VDAC1 (voltage dependent anion channel 1)
- WSB1 (WD repeat and SOCS box containing 1)
- CCND1 (cyclin D1)
- GLG1 (golgi glycoprotein 1)
- SLC12A2 (solute carrier family 12 member 2)
- RPS17 (ribosomal protein S17)
- S100A6 (S100 calcium binding protein A6)
- SPDYA (speedy/RINGO cell cycle regulator family member A)
- ZSWIM6 (zinc finger SWIM-type containing 6)
- GPHN (gephyrin)
- TBCA (tubulin folding cofactor A)
- TAX1BP1 (Tax1 binding protein 1)
